# Thymic Conditions Containing Th1-Cytokines GSE112923 3

Organism: Homo sapiens
Source: Enrichr library RNAseq Automatic GEO Signatures Human
Set type: genes differentially expressed between conditions of a GEO RNA-seq study

Up-regulated or higher (250):
TIMM8AP1, UQCRFS1P1, CCDC198, SBK1, CABP7, VAMP5, SMPD3, MNMIP1, S100A4, TMEM145, TAP1, DADB-127H9.10, RP11-834C11.7, TMEM178B, VENTX, PDGFRB, HLA-H, CCL4, CARD19, IGHV1OR15-1, TRBV16, NRSN1, KLF2, HLA-A, EIF4BP6,
TOMM40, INHBE, CXCR3, OAS1, ISL2, PKMYT1, TBX21, SLC16A5, NSMF, CCL5, LTA, RNASEK-C17orf49, NOVA2, RP11-345J4.6, NCF1C, AC096582.9, GARIN2, LTC4S, RPSA2, UBE2S, ADRB2, ASPNAT, CKS1BP3, FBXO6, CCDC85B,
ESRRB, TYMP, BSPRY, ZGLP1, BCL2L15, NINJ1, CTC-429P9.4, RP11-20I23.1, MUC1, LST1, CICP16, ST20-MTHFS, ORMDL3, NME3, FES, AURKAIP1, RP11-434D12.1, CD40, PVRIG, CLDND2, SYNJ2BP-COX16, COL9A2, UBALD2, TBKBP1, FOXJ1,
LRRC24, GZMK, SPAG8, BBLN, TNFRSF18, RP4-583P15.14, CA6, MTSS1, WDFY4, SDF2L1, AC009060.2, TLX2, POMC, XXCOS-LUCA11.5, CTSH, SYNPO2L, HLA-F, IGHM, EIF5A, SCGB3A1, AC012454.4, PIF1, RADIL, IGF1, ACP5,
CIMAP1B, CORO6, EPHB1, H1-10, EPOP, ETV7, EEF1A1P28, CIDEB, B3GNT8, APOBEC3G, CLEC18A, ADAM8, PNMA5, HLA-DMA, NRN1L, RP11-294C11.4, RP11-416L21.2, NRL, CPLX1, RP11-468E2.2, E2F1, TRBV9, LIME1, HUS1B, PLEKHN1,
SIGLEC17P, PMS2P5, NCF1, CD74, SPIB, ACTG1P12, PHETA2, FURIN, NCR3, RP13-608F4.5, IGHV1-2, KB-226F1.4, RDM1, EGLN3, CALHM6, TSPO, CLDN5, PACSIN1, IL40, RP11-745O10.4, TSHR, NPTX1, PSMB9, CCDC188, RP13-582O9.6,
SACK1E, SLC2A4RG, HEATR9, MOSPD3, KCNQ3, UPP1, PSRC1, SREBF1, RPS2P5, LTB, MAST4, FLT3LG, SH2D2A, PAK6, AL513523.2, AL513523.1, PDF, GZMM, NPDC1, TRBV7-2, CDCA7L, SYCE2, CD7, RP11-45M22.4, HLA-K,
GADD45B, MZB1, TNFSF15, SLC26A4, PSMB8, SLC27A3, HLA-C, TRBJ2-2, LRFN4, IL12RB1, RILP, SAP25, FGFBP2, CTC-435M10.3, MAP1A, RBAK-RBAKDN, PCDH8, CILP2, C10orf105, TMT1A, IFI6, BCL7C, PCSK1N, SSTR3, SPNS2,
CH17-264B6.4, IGFBP3, DHFRP1, HES7, RP11-248C1.3, CD8B2, PARD6G, GAGE12B, EFHD1, IFI30, DNPH1, TMPRSS11BNL, FLT4, RP11-648O15.1, TNS1, GUSBP4, PLAAT4, PKDCC, APOL1, EVA1B, CTD-2192J16.22, RAMACL, TSPAN7, NECAB3, TSPAN32,
LOC440461, UBA52P6, TRBJ2-7, RP11-152F13.13, CD320, JDP2, EIF4A1P4, C1QTNF12, CTRC, SINHCAFP3, GSTP1, H2AX, RNF126, LY6G5C, DRAP1, TNFRSF4, IL12RB2, KLK14, SLX1A, SPDYE18, ACTL10, CARMIL3, PHF5AP1, NIBAN2, CPVL

Down-regulated or lower (250):
GCNT7, DOK3, AL078584.1, SCRN1, TCEA3, SPRED1, RP1-224A6.8, LRRC37A16P, OCLM, RP11-1035H13.3, RP11-640M9.4, LAT2, ZRSR2P1, CPE, PDPK2P, BACH2, CTD-3214H19.4, BCAR1, RP11-632K20.7, CTD-2287O16.1, PAIP1P1, EFCAB8, SPDYE8, COX6CP1, MKRN2OS,
AGAP10P, KIAA1217, TESPA1, SERPINA10, ATF4P3, C7orf25, NEK6, ENOX1, ZMYND12, MBOAT2, NCR3LG1, AKAP12, AC063976.7, SMG1P6, SRGAP2D, MARK2P8, TRGC1, BEAN1, RRN3P2, AC018804.6, CTC-398G3.2, HNRNPA1P40, PRR15L, IL1RN, DNAJC28,
CEMIP, CUZD1, NTSR1, CATIP, RP11-552F3.12, SVIL, FABP2, CNGB1, SNED1, PDE7B, LPO, NFIB, GOLGA6L22, USP49, RPL3P4, ST3GAL6, DOC2B, HAAO, GP6, AC006539.3, IRGM, PEDS1-UBE2V1, DCAF4L1, NBPF8, H2BC19P,
PTMAP2, LHX4, ZNF491, SRGAP3, OLIG3, RP3-522J7.5, ARHGEF10, NMUR1, CTD-3092A11.1, RP11-98J23.1, TLR2, LTBP1, DEPTOR, PTCHD1, CRPPA, NRIP3, SPDYE21, IGSF6, PCP4L1, RP13-93L13.1, SMG1P1, GMPR, OR7E7P, RP11-466F5.6, NUTM2G,
ADD2, TRGC2, DDI2, TPTE2P5, PFN1P2, KCNA6, TMEM273, SUSD4, TVP23C-CDRT4, CTD-2228K2.2, PMEPA1, PTGS1, C13orf42, LILRB4, IL7R, TRIM2, RP11-381O7.3, CDH26, DAPK1, POTEC, PKP2, HOXC10, RP11-335G20.7, SLC6A4, RPS19P3,
PNLIPRP1, BLOC1S5-TXNDC5, VNN2, CDCP1, HPGDS, PPP1R14BP3, SUMO2P1, ZNF229, PTGS2, SPECC1L-ADORA2A, RP11-141C7.3, RPL31P58, CDRT4, PKIG, DUXAP9, NPIPB7, RPSAP25, GPR18, ARHGAP32, FTH1P16, ADGRV1, WDR72, KDELR3, CTB-134H23.2, PDXDC2P,
NBPF2P, AC008914.1, ZNF879, RP11-496H1.1, RBFOX2, BNIP3P25, RP11-333E13.4, RAB13, TBC1D12, HIP1, RPS12P27, SLC28A2, BFSP1, RP11-454L9.2, ETV5, TUBB3, BMS1P1, PHB1P6, RGL1, ZNF114, AC243587.1, ARHGDIG, AC090804.1, OR4A14P, OR2A7,
C1orf162, NPHP1, PALMD, CH507-396I9.7, ZNF750, LMTK1, SUSD2, HSPE1-MOB4, ZNF154, RP11-157K17.5, PHB1P19, JAM2, ATP1A4, THA1P, RPL21P135, RP11-339B9.1, CTD-2192J16.24, BMS1P2, RP11-195E2.2, FKBP9, RPS6KA6, TACR2, ZNF132, TCF7L2, RP11-275F13.3,
ZFYVE9, RP11-974F13.5, SH3BGR, SMG1P3, AGAP12P, NOX5, AL354828.2, RP11-1319K7.1, CD244, RP1-168P16.3, C16orf46, AFF2, RP11-814E24.3, RP11-474D14.2, RIPOR3, CYP2A6, AC008522.1, GIMAP8, PLAG1, RP11-101O6.2, AFF3, TLCD1, KRT18P39, KLRB1, KCNK13,
LRP4, IGHV1OR15-3, AOAH, AP002962.1, HMGN2P5, ARHGAP31, NRXN3, PODN, CYBRD1, GUSBP9, ZNF208, AC254944.1, EOMES, H4C12, ZNF852, PRKY, TANC2, DOCK6, RP4-631H13.6, ARHGEF34P, FTH1P2, H2AC19, MS4A2, AGAP14P, CH17-472G23.4

Study: GSE112923
